Organism: Homo sapiens
Source: Enrichr library LINCS L1000 Chem Pert
Set type: genes differentially expressed after treatment with a drug or compound
Resource: https://clue.io/

Up-regulated or higher (93):
- GCAT (glycine C-acetyltransferase)
- ANAPC13 (anaphase promoting complex subunit 13)
- CDC42 (cell division cycle 42)
- LMO4 (LIM domain only 4)
- ALG12 (ALG12 alpha-1,6-mannosyltransferase)
- SPDL1 (spindle apparatus coiled-coil protein 1)
- CHD8 (chromodomain helicase DNA binding protein 8)
- CPNE6 (copine 6)
- RBPMS (RNA binding protein, mRNA processing factor)
- CYP2A6 (cytochrome P450 family 2 subfamily A member 6)
- FAM149B1 (family with sequence similarity 149 member B1)
- ZNHIT6 (zinc finger HIT-type containing 6)
- ARF6 (ARF GTPase 6)
- ADA (adenosine deaminase)
- TMT1A (thiol methyltransferase 1A)
- ABI2 (abl interactor 2)
- PLXDC1 (plexin domain containing 1)
- NPR1 (natriuretic peptide receptor 1)
- ANXA11 (annexin A11)
- ZNF79 (zinc finger protein 79)
- COPZ1 (coat protein complex I subunit zeta 1)
- PLEKHM1 (pleckstrin homology and RUN domain containing M1)
- CEP104 (centrosomal protein 104)
- DDX60 (DExD/H-box helicase 60)
- ADRA1A (adrenoceptor alpha 1A)
- ITGB2 (integrin subunit beta 2)
- EIF5A (eukaryotic translation initiation factor 5A)
- RB1 (RB transcriptional corepressor 1)
- FKBP1A (FKBP prolyl isomerase 1A)
- PGRMC1 (progesterone receptor membrane component 1)
- EIF4E (eukaryotic translation initiation factor 4E)
- ECEL1 (endothelin converting enzyme like 1)
- TPI1 (triosephosphate isomerase 1)
- VEGFB (vascular endothelial growth factor B)
- CSK (C-terminal Src kinase)
- UTP25 (UTP25 small subunit processome component)
- ZNHIT3 (zinc finger HIT-type containing 3)
- SNTB2 (syntrophin beta 2)
- SMARCD2 (SWI/SNF related BAF chromatin remodeling complex subunit D2)
- AGRN (agrin)
- PLS3 (plastin 3)
- BBIP1 (BBSome interacting protein 1)
- OXCT1 (3-oxoacid CoA-transferase 1)
- IL16 (interleukin 16)
- DRAM1 (DNA damage regulated autophagy modulator 1)
- ZNF787 (zinc finger protein 787)
- CDK10 (cyclin dependent kinase 10)
- BCKDHB (branched chain keto acid dehydrogenase E1 subunit beta)
- PLP1 (proteolipid protein 1)
- LDB3 (LIM domain binding 3)
- SEC61A2 (SEC61 translocon subunit alpha 2)
- ARHGEF10 (Rho guanine nucleotide exchange factor 10)
- MPP3 (MAGUK p55 scaffold protein 3)
- FAM50A (family with sequence similarity 50 member A)
- CEP57 (centrosomal protein 57)
- FOXN3 (forkhead box N3)
- PODNL1 (podocan like 1)
- BAHCC1 (BAH domain and coiled-coil containing 1)
- HSPA13 (heat shock protein family A (Hsp70) member 13)
- RPN1 (ribophorin I)
- KNL1 (kinetochore scaffold 1)
- DKFZP434C153
- PRPF18 (pre-mRNA processing factor 18)
- BLOC1S1 (biogenesis of lysosomal organelles complex 1 subunit 1)
- RABGAP1 (RAB GTPase activating protein 1)
- ANK2 (ankyrin 2)
- ULK2 (unc-51 like autophagy activating kinase 2)
- UMPS (uridine monophosphate synthetase)
- HAB1
- LINC00574 (long independently transcribed non-coding RNA 574)
- HDAC6 (histone deacetylase 6)
- ARHGAP28 (Rho GTPase activating protein 28)
- LILRB3 (leukocyte immunoglobulin like receptor B3)
- TANC2 (tetratricopeptide repeat, ankyrin repeat and coiled-coil containing 2)
- ATRAID (all-trans retinoic acid induced differentiation factor)
- RHOV (ras homolog family member V)
- KCTD14 (potassium channel tetramerization domain containing 14)
- MTMR7 (myotubularin related protein 7)
- NRXN2 (neurexin 2)
- APOC1 (apolipoprotein C1)
- LAMB4 (laminin subunit beta 4)
- CARS2 (cysteinyl-tRNA synthetase 2, mitochondrial)
- BNIP3 (BCL2 interacting protein 3)
- FAM234B (family with sequence similarity 234 member B)
- AP1S1 (adaptor related protein complex 1 subunit sigma 1)
- GOLGB1 (golgin B1)
- NEU2 (neuraminidase 2)
- PRSS23 (serine protease 23)
- ERBB3 (erb-b2 receptor tyrosine kinase 3)
- CEP76 (centrosomal protein 76)
- PPP2R5D (protein phosphatase 2 regulatory subunit B'delta)
- CCDC170 (coiled-coil domain containing 170)
- FHL1 (four and a half LIM domains 1)

Down-regulated or lower (112):
- ABCB1 (ATP binding cassette subfamily B member 1)
- ABCG1 (ATP binding cassette subfamily G member 1)
- ABLIM1 (actin binding LIM protein 1)
- ACO2 (aconitase 2)
- ACOX3 (acyl-CoA oxidase 3, pristanoyl)
- ACTB (actin beta)
- ADAM5 (ADAM metallopeptidase domain 5 (pseudogene))
- ADCY2 (adenylate cyclase 2)
- AGBL2 (AGBL carboxypeptidase 2)
- AGK (acylglycerol kinase)
- AGL (amylo-alpha-1,6-glucosidase and 4-alpha-glucanotransferase)
- ALDH3B1 (aldehyde dehydrogenase 3 family member B1)
- ALDOA (aldolase, fructose-bisphosphate A)
- ALDOC (aldolase, fructose-bisphosphate C)
- AMD1 (adenosylmethionine decarboxylase 1)
- AOX1 (aldehyde oxidase 1)
- ARHGAP35 (Rho GTPase activating protein 35)
- ARID5B (AT-rich interaction domain 5B)
- ARRB2 (arrestin beta 2)
- ASMT (acetylserotonin O-methyltransferase)
- ATP2A3 (ATPase sarcoplasmic/endoplasmic reticulum Ca2+ transporting 3)
- ATP2C1 (ATPase secretory pathway Ca2+ transporting 1)
- ATP7A (ATPase copper transporting alpha)
- ATP8B4 (ATPase phospholipid transporting 8B4 (putative))
- ATXN7L1 (ataxin 7 like 1)
- BAMBI (BMP and activin membrane bound inhibitor)
- BCAN (brevican)
- BCL10 (BCL10 immune signaling adaptor)
- BNC2 (basonuclin zinc finger protein 2)
- BRD3OS (BRD3 opposite strand)
- C14orf93 (chromosome 14 open reading frame 93)
- CALCRL (calcitonin receptor like receptor)
- CALM1 (calmodulin 1)
- CASKIN2 (CASK interacting protein 2)
- CASP10 (caspase 10)
- CBLL1 (Cbl proto-oncogene like 1)
- CBX3 (chromobox 3)
- CCL18 (C-C motif chemokine ligand 18)
- CD164 (CD164 molecule)
- CD3G (CD3 gamma subunit of T-cell receptor complex)
- CDC6 (cell division cycle 6)
- CDK16 (cyclin dependent kinase 16)
- CDK4 (cyclin dependent kinase 4)
- CDKN1A (cyclin dependent kinase inhibitor 1A)
- CES3 (carboxylesterase 3)
- CGA (glycoprotein hormones, alpha polypeptide)
- CHD3 (chromodomain helicase DNA binding protein 3)
- CLEC16A (C-type lectin domain containing 16A)
- CLEC1B (C-type lectin domain family 1 member B)
- CLEC5A (C-type lectin domain containing 5A)
- CNOT4 (CCR4-NOT transcription complex subunit 4)
- CSGALNACT2 (chondroitin sulfate N-acetylgalactosaminyltransferase 2)
- DBP (D-box binding PAR bZIP transcription factor)
- DECR1 (2,4-dienoyl-CoA reductase 1)
- DHRS12 (dehydrogenase/reductase 12)
- DHX9 (DExH-box helicase 9)
- DPP4 (dipeptidyl peptidase 4)
- DSP (desmoplakin)
- DUSP3 (dual specificity phosphatase 3)
- EEF1D (eukaryotic translation elongation factor 1 delta)
- ELAVL4 (ELAV like RNA binding protein 4)
- ELK4 (ETS transcription factor ELK4)
- EXOSC1 (exosome component 1)
- FAM117A (family with sequence similarity 117 member A)
- FAM13A (family with sequence similarity 13 member A)
- FLAD1 (flavin adenine dinucleotide synthetase 1)
- FLJ42627 (uncharacterized LOC645644)
- FLNA (filamin A)
- FLT1 (fms related receptor tyrosine kinase 1)
- FMO2 (flavin containing dimethylaniline monoxygenase 2)
- FSCN1 (fascin actin-bundling protein 1)
- FZD7 (frizzled class receptor 7)
- GAR1 (GAR1 ribonucleoprotein)
- GHRHR (growth hormone releasing hormone receptor)
- GNPAT (glyceronephosphate O-acyltransferase)
- GP2 (glycoprotein 2)
- GPD2 (glycerol-3-phosphate dehydrogenase 2)
- GRN (granulin precursor)
- H3-3B (H3.3 histone B)
- HARS1 (histidyl-tRNA synthetase 1)
- HCG4 (HLA complex group 4)
- HGFAC (HGF activator)
- HHLA1 (HHLA1 neighbor of OC90)
- HIC2 (HIC ZBTB transcriptional repressor 2)
- HLA-DMB (major histocompatibility complex, class II, DM beta)
- HNRNPH2 (heterogeneous nuclear ribonucleoprotein H2)
- KAT6A (lysine acetyltransferase 6A)
- LRRC41 (leucine rich repeat containing 41)
- LSR (lipolysis stimulated lipoprotein receptor)
- MNAT1 (MNAT1 component of CDK activating kinase)
- MTCL1 (microtubule crosslinking factor 1)
- MYDGF (myeloid derived growth factor)
- MYL9 (myosin light chain 9)
- NTRK2 (neurotrophic receptor tyrosine kinase 2)
- PIP4K2B (phosphatidylinositol-5-phosphate 4-kinase type 2 beta)
- PLEKHJ1 (pleckstrin homology domain containing J1)
- PTPRC (protein tyrosine phosphatase receptor type C)
- RAB27A (RAB27A, member RAS oncogene family)
- RALA (RAS like proto-oncogene A)
- RBM15B (RNA binding motif protein 15B)
- RHOV (ras homolog family member V)
- SMIM8 (small integral membrane protein 8)
- SQOR (sulfide quinone oxidoreductase)
- SYPL1 (synaptophysin like 1)
- TM9SF3 (transmembrane 9 superfamily member 3)
- TMEM109 (transmembrane protein 109)
- TNIP1 (TNFAIP3 interacting protein 1)
- TOPBP1 (DNA topoisomerase II binding protein 1)
- TPD52L2 (TPD52 like 2)
- ZMIZ1 (zinc finger MIZ-type containing 1)
- ZNF10 (zinc finger protein 10)
- ZNF586 (zinc finger protein 586)

Set: CPC012 MCF7 24H-BRD-K34966483-10.0
